Set: Artesunate_A-172
Species: Homo sapiens
Database: Harmonizome dataset Tahoe Therapeutics Tahoe 100M Perturbation Atlas
Description: Artesunate perturbation in A-172 cell line (Tahoe Therapeutics)
Set type: drug perturbation
Association: gene-drug perturbation associations by differential expression of gene following drug perturbation
Measurement: gene expression by RNA-seq

Increased expression (100):
- SERPINE1 (serpin family E member 1)
- PODXL (podocalyxin like)
- LDHA (lactate dehydrogenase A)
- AKAP12 (A-kinase anchoring protein 12)
- CDH13 (cadherin 13)
- PLAT (plasminogen activator, tissue type)
- HSP90AB1 (heat shock protein 90 alpha family class B member 1)
- FLNA (filamin A)
- COL5A1 (collagen type V alpha 1 chain)
- CANX (calnexin)
- MYH9 (myosin heavy chain 9)
- IGFN1 (immunoglobulin like and fibronectin type III domain containing 1)
- TRIO (trio Rho guanine nucleotide exchange factor)
- MAP1B (microtubule associated protein 1B)
- PRSS23 (serine protease 23)
- ERRFI1 (ERBB receptor feedback inhibitor 1)
- MSN (moesin)
- PALM2AKAP2 (PALM2 and AKAP2 fusion)
- ABL2 (ABL proto-oncogene 2, non-receptor tyrosine kinase)
- TPM3 (tropomyosin 3)
- ASPH (aspartate beta-hydroxylase)
- FLNB (filamin B)
- LRRFIP1 (LRR binding FLII interacting protein 1)
- APP (amyloid beta precursor protein)
- HNRNPA2B1 (heterogeneous nuclear ribonucleoprotein A2/B1)
- MCL1 (MCL1 apoptosis regulator, BCL2 family member)
- SPARC (secreted protein acidic and cysteine rich)
- PLEC (plectin)
- PBX3 (PBX homeobox 3)
- NCOR2 (nuclear receptor corepressor 2)
- HDAC9 (histone deacetylase 9)
- CD44 (CD44 molecule (IN blood group))
- CALR (calreticulin)
- TPM4 (tropomyosin 4)
- PLOD2 (procollagen-lysine,2-oxoglutarate 5-dioxygenase 2)
- CENPF (centromere protein F)
- MACF1 (microtubule actin crosslinking factor 1)
- HSP90AA1 (heat shock protein 90 alpha family class A member 1)
- PTPN14 (protein tyrosine phosphatase non-receptor type 14)
- MPRIP (myosin phosphatase Rho interacting protein)
- NAV1 (neuron navigator 1)
- ABCA1 (ATP binding cassette subfamily A member 1)
- VEGFA (vascular endothelial growth factor A)
- ADAMTS6 (ADAM metallopeptidase with thrombospondin type 1 motif 6)
- SEPTIN9 (septin 9)
- SPTBN1 (spectrin beta, non-erythrocytic 1)
- AHNAK2 (AHNAK nucleoprotein 2)
- ANKRD11 (ankyrin repeat domain 11)
- ITGA5 (integrin subunit alpha 5)
- FSTL1 (follistatin like 1)
- SET (SET nuclear proto-oncogene)
- RRM2 (ribonucleotide reductase regulatory subunit M2)
- MAP4K4 (mitogen-activated protein kinase kinase kinase kinase 4)
- SPTAN1 (spectrin alpha, non-erythrocytic 1)
- CYTH3 (cytohesin 3)
- DCLK2 (doublecortin like kinase 2)
- RPL3 (ribosomal protein L3)
- CACNA2D3 (calcium voltage-gated channel auxiliary subunit alpha2delta 3)
- MKI67 (marker of proliferation Ki-67)
- DGKG (diacylglycerol kinase gamma)
- PPP1R15A (protein phosphatase 1 regulatory subunit 15A)
- NFE2L1 (NFE2 like bZIP transcription factor 1)
- FN1 (fibronectin 1)
- LAMC1 (laminin subunit gamma 1)
- SIPA1L3 (signal induced proliferation associated 1 like 3)
- DOCK5 (dedicator of cytokinesis 5)
- KCNQ5 (potassium voltage-gated channel subfamily Q member 5)
- EEF2 (eukaryotic translation elongation factor 2)
- HIVEP2 (HIVEP zinc finger 2)
- PIEZO1 (piezo type mechanosensitive ion channel component 1 (Er blood group))
- SMAD3 (SMAD family member 3)
- EFNA5 (ephrin A5)
- CRIM1 (cysteine rich transmembrane BMP regulator 1)
- ADAM9 (ADAM metallopeptidase domain 9)
- KPNA4 (karyopherin subunit alpha 4)
- ACTN1 (actinin alpha 1)
- GBE1 (1,4-alpha-glucan branching enzyme 1)
- NT5E (5'-nucleotidase ecto)
- ERBIN (erbb2 interacting protein)
- HSPA9 (heat shock protein family A (Hsp70) member 9)
- AXL (AXL receptor tyrosine kinase)
- DSPP (dentin sialophosphoprotein)
- TIMP2 (TIMP metallopeptidase inhibitor 2)
- TAGLN2 (transgelin 2)
- COPA (coat protein complex I subunit alpha)
- EZR (ezrin)
- IQGAP3 (IQ motif containing GTPase activating protein 3)
- TFPI (tissue factor pathway inhibitor)
- HIVEP3 (HIVEP zinc finger 3)
- SUPT6H (SPT6 homolog, histone chaperone and transcription elongation factor)
- PKM (pyruvate kinase M1/2)
- MYOF (myoferlin)
- TNNT1 (troponin T1, slow skeletal type)
- SPDL1 (spindle apparatus coiled-coil protein 1)
- OBSCN (obscurin, cytoskeletal calmodulin and titin-interacting RhoGEF)
- CD59 (CD59 molecule (CD59 blood group))
- DPYSL2 (dihydropyrimidinase like 2)
- ITGA3 (integrin subunit alpha 3)
- ANKRD36 (ankyrin repeat domain 36)
- EIF3A (eukaryotic translation initiation factor 3 subunit A)

Decreased expression (100):
- TMSB10 (thymosin beta 10)
- HSPA5 (heat shock protein family A (Hsp70) member 5)
- VIM (vimentin)
- LOX (lysyl oxidase)
- GAPDH (glyceraldehyde-3-phosphate dehydrogenase)
- FBN1 (fibrillin 1)
- DLG1 (discs large MAGUK scaffold protein 1)
- SCD (stearoyl-CoA desaturase)
- HLA-B (major histocompatibility complex, class I, B)
- ZBTB20 (zinc finger and BTB domain containing 20)
- CSTB (cystatin B)
- PTMA (prothymosin alpha)
- MEIS2 (Meis homeobox 2)
- COL1A2 (collagen type I alpha 2 chain)
- UBC (ubiquitin C)
- GPC6 (glypican 6)
- THBS2 (thrombospondin 2)
- MX2 (MX dynamin like GTPase 2)
- AUTS2 (activator of transcription and developmental regulator AUTS2)
- COL8A1 (collagen type VIII alpha 1 chain)
- FBXL7 (F-box and leucine rich repeat protein 7)
- S100A6 (S100 calcium binding protein A6)
- S100A10 (S100 calcium binding protein A10)
- SOD2 (superoxide dismutase 2)
- SEMA5A (semaphorin 5A)
- FTH1 (ferritin heavy chain 1)
- IFITM1 (interferon induced transmembrane protein 1)
- IFIT3 (interferon induced protein with tetratricopeptide repeats 3)
- SERPINE2 (serpin family E member 2)
- SBF2 (SET binding factor 2)
- B2M (beta-2-microglobulin)
- MARCKS (myristoylated alanine rich protein kinase C substrate)
- RSAD2 (radical S-adenosyl methionine domain containing 2)
- RPS24 (ribosomal protein S24)
- STAT1 (signal transducer and activator of transcription 1)
- FRMD5 (FERM domain containing 5)
- TPT1 (tumor protein, translationally-controlled 1)
- PSD3 (pleckstrin and Sec7 domain containing 3)
- BHLHE40 (basic helix-loop-helix family member e40)
- FTL (ferritin light chain)
- ACTG1 (actin gamma 1)
- HLA-E (major histocompatibility complex, class I, E)
- RPS6 (ribosomal protein S6)
- GULP1 (GULP PTB domain containing engulfment adaptor 1)
- ANKRD10 (ankyrin repeat domain 10)
- SQSTM1 (sequestosome 1)
- PARP14 (poly(ADP-ribose) polymerase family member 14)
- IFIH1 (interferon induced with helicase C domain 1)
- COL3A1 (collagen type III alpha 1 chain)
- MDM2 (MDM2 proto-oncogene)
- IFI16 (interferon gamma inducible protein 16)
- CALM2 (calmodulin 2)
- DPYSL3 (dihydropyrimidinase like 3)
- RPLP2 (ribosomal protein lateral stalk subunit P2)
- FBXL2 (F-box and leucine rich repeat protein 2)
- MAP4 (microtubule associated protein 4)
- RPL28 (ribosomal protein L28)
- LGALS1 (galectin 1)
- LOC112694756 (uncharaterized LOC112694756)
- IFITM3 (interferon induced transmembrane protein 3)
- ARL15 (ARF like GTPase 15)
- AHNAK (AHNAK nucleoprotein)
- ARL6IP1 (ARL6 interacting reticulophagy regulator 1)
- RPL34 (ribosomal protein L34)
- NAP1L1 (nucleosome assembly protein 1 like 1)
- ANKIB1 (ankyrin repeat and IBR domain containing 1)
- EHBP1 (EH domain binding protein 1)
- KIFAP3 (kinesin associated protein 3)
- TDRD7 (tudor domain containing 7)
- MBD5 (methyl-CpG binding domain protein 5)
- HLA-C (major histocompatibility complex, class I, C)
- ANXA2 (annexin A2)
- IRF2BP2 (interferon regulatory factor 2 binding protein 2)
- KDM3A (lysine demethylase 3A)
- INSIG1 (insulin induced gene 1)
- DCBLD2 (discoidin, CUB and LCCL domain containing 2)
- TMOD1 (tropomodulin 1)
- STC1 (stanniocalcin 1)
- TTC3 (tetratricopeptide repeat domain 3)
- HSPB1 (heat shock protein family B (small) member 1)
- LINGO2 (leucine rich repeat and Ig domain containing 2)
- RPL12 (ribosomal protein L12)
- ANXA4 (annexin A4)
- NDRG1 (N-myc downstream regulated 1)
- RPS8 (ribosomal protein S8)
- NF1 (neurofibromin 1)
- SLFN5 (schlafen family member 5)
- RAB1A (RAB1A, member RAS oncogene family)
- YWHAZ (tyrosine 3-monooxygenase/tryptophan 5-monooxygenase activation protein zeta)
- GOLGA4 (golgin A4)
- RPL35A (ribosomal protein L35a)
- BRWD1 (bromodomain and WD repeat domain containing 1)
- RPS15 (ribosomal protein S15)
- PXDN (peroxidasin)
- AGPAT3 (1-acylglycerol-3-phosphate O-acyltransferase 3)
- ATP13A3 (ATPase 13A3)
- RPL31 (ribosomal protein L31)
- RPL26 (ribosomal protein L26)
- ARL4C (ARF like GTPase 4C)
- EIF1 (eukaryotic translation initiation factor 1)
